# dexamethasone DB01234 human GSE34313 sample 3169

Organism: Homo sapiens
Source: Enrichr library Drug Perturbations from GEO
Set type: genes differentially expressed after treatment with a drug or compound
Resource: http://www.ncbi.nlm.nih.gov/geo/

Up-regulated or higher (286):
IRAG1, COL8A1, FBN2, MAMDC2, POM121L8P, GPM6B, CRYAB, GPAT3, ANKRD1, DEPP1, OMD, TCEAL5, ADM, COL11A1, OCA2, PRELP, SLC7A8, MAP2, ARSK, PRUNE2, PIK3R1, NRXN3, CDC42EP3, DCXR, SP110,
ETNK2, PGM1, MTERF2, ZNF608, FGD4, FAM107A, ABCA6, PLAG1, RASGRP2, ARL4D, OSR1, HLF, KLF9, ZNF395, KCNK6, SSR4P1, ADRA1B, PCDH7, STC2, PTK2B, ELN, HSPA2, TXNIP, RARB, LEP,
KLF5, TSPAN8, EFHD1, SAMHD1, HSD11B1, TMT1A, OPN3, CREBRF, SMOC2, DMPK, GALNT15, EXPH5, RASL11B, ADARB1, MAP1LC3C, SLC16A12, IMPA2, MMP15, TGFBR3, CAVIN2, SPINT2, A2M, GPRC5B, FMO3, KCNB1,
GPX3, IFIT2, ITPR1, MMP7, ITIH3, ALCAM, SYNE3, BMAL1, S100A7A, TACC1, SPARCL1, ZFP36L2, ADRB2, B3GALT4, ITGA10, RAMP1, KLHL24, HERC5, CITED2, TM6SF1, IRAK3, ANXA2R, RCAN2, MYH11, EVA1C,
TJP2, MYH13, CCDC190, RHOBTB3, CCN4, RASL11A, B3GNT5, PKDCC, GMPR, AOC3, ANKZF1, MAOA, TMEM266, TCEAL3, TOB1-AS1, SAA1, GLRX, CD302, ABCA8, RSPO1, FAM117A, ERP27, NFKBIA, IRS2, MGP,
WFDC1, C1QTNF7, ANXA13, C2orf15, SERPINA3, HHEX, TIGD2, FBXL16, TG, PDE8B, RAI2, USP53, ADH1B, OTULINL, RASSF7, MCTP1, PPME1, TP53INP1, SYNGR2, CLDN7, HSPB3, NEGR1, PPP1R14A, IFI44L, DAAM2,
CD163, RNF144B, BDH1, LRIG3, DIO2, ANG, DHX58, ADH1C, CMAHP, NXPH3, NKX6-1, PDK4, SPRY1, LAMA2, ADAMTS1, DUSP23, ITGA1, ANGPTL7, MT1M, GLUL, LINC00312, SORT1, RTL3, C14orf93, PPFIBP2,
BRMS1L, RAB20, IGFBP2, POM121L10P, GPR63, AGL, ALOX15B, KIT, SLC38A11, NR2F2, SLC40A1, GAS1, NPR1, LOC153546, RGCC, CDKL1, MIR29B2CHG, RIMBP3, TSC22D3, NSG1, CEBPD, CCBE1, ASB5, ARHGEF37, IL16,
ALOX5AP, PCSK5, ANO3, ZBTB16, GPC4, BMP4, ARHGEF26, ADAMTS5, MOB3B, LOC100506725, CORIN, FRZB, CYP39A1, C11orf52, MT1JP, NRTN, RBAK-RBAKDN, CADPS2, IKZF2, FAXDC2, FLJ31356, TENT5B, PLB1, EZH1, YPEL2,
S1PR1, TCEAL6, GGT5, AXIN2, TRNP1, FAM20A, PLXNB1, CDO1, FZD4, FKBP1B, DES, MBOAT1, PDGFD, CCDC3, SCN5A, CAMK2N1, ASB13, PROSER2, CACNB2, ZFP36, EPS8L1, SORBS2, AMOTL2, ACAN, FMO2,
FKBP5, B3GALT2, GCNT1, H19, POM121L9P, PNMT, PHOSPHO2, PER1, GCHFR, SUSD2, ITGA5, CORO6, FBXO32, SEPTIN4, CILP, CPPED1, PLPP6, UCP2, IL6R, CPM, AOX1, ERRFI1, EPSTI1, CDKN1C, STON1,
TRPC6, MFSD6, ACSS1, FOXO1, BATF, SLC45A1, SCN7A, KLF15, MYH1, PLEKHO2, FZD5

Down-regulated or lower (314):
MIR31HG, RPRML, SMOX, PF4V1, JUN, DUSP6, KCNG1, ARSI, EGR3, KCTD11, MMP3, BDKRB2, PMEPA1, ANGPTL2, PLEK2, PODXL, NTM, HIVEP3, SNX22, CPA4, HIVEP1, SOCS2, AREG, DUSP26, LRRC38,
CXCL8, LRIG1, PHLDA1, SLC39A10, RELB, SPRY2, TSHZ3, LARP6, LRRC15, PPP1R14C, OSBPL3, BEND3, RRAD, EXO1, G0S2, DENND5B, ANXA10, KLHDC7B, E2F7, LRRC8C, TCF7, CLDN14, HSPA6, FOSB, ITPRIP,
LONRF2, HOMER1, CD274, EGR2, SOX9, GAP43, TMEM217, RHOJ, TRIM60, PLAUR, TSKU, TSPAN2, IER3, NCF2, FLJ45248, SIGLEC15, LIF, ADAMTS6, MEX3A, SMAD7, PTHLH, JUNB, LIMS3, CDKN2B, LFNG,
PER2, KIF21A, GAL, CRABP2, SLC41A2, SAMD11, CNIH3, FUT8-AS1, PRPS1L1, LRRC32, CXCL14, CLDN4, MIR503HG, ABTB2, KDM6B, EEIG1, PDGFA, SPHK1, HBEGF, NPPB, KRT18, SLC22A4, HIVEP2, SOX4, ACKR4,
ENC1, EGR4, STK38L, SH3GL3, BNC1, HNRNPR, SKIL, SH3RF1, SLC7A14, NKX3-1, ZNF365, HMOX1, SERPINB2, ADGRG1, GEM, UCK2, RBBP8, AADAC, HEYL, TBX3, RAB33A, CREB5, FAM241A, TAGLN3, TNFAIP6,
TRIB1, TFEB, ADAM12, DDIT4L, IRX3, SOWAHC, TNFAIP3, CCL11, ASB2, GTPBP10, HAS2, TSLP, C3orf52, BDKRB1, KRT34, LCE2C, MEX3B, ESM1, PLA2G4A, S100A2, ARAP2, FEM1B, ISLR2, TNFSF4, MARCHF3,
ALKAL1, CDC42SE1, FRMD5, APCDD1L, AQP11, CCN3, ITGA2, TUFT1, CXCL12, ARHGEF40, INHBA, ADRA2A, BHLHE40, CNTN1, TMEM100, LDB2, EVA1A, MSX1, PAQR9, YRDC, NXT1, SPRY4, PER3, LIMS1, TMEM51,
ZNF281, ATP6V1G3, CDH6, CCL2, TSPAN13, KANK4, SST, GJC1, PNP, PMCH, SOST, TRIB3, INHBE, FGFBP1, NRG1, PAG1, LECT2, FASLG, JMJD6, SLC19A2, MXRA5, MALL, DKK1, PRPS1, HEY1,
S1PR5, GDF15, FST, PITX2, LOC728392, FOLR3, LY86, CSF2, HES1, GFPT2, SAMD3, DNM3OS, CSRNP1, RBM24, IFNE, C11orf96, CCIN, HS3ST3A1, NR3C1, IGF1, TENT5A, PRSS35, POLR1G, CAMKK1, SLC7A5,
NGF, P3H2, H1-9P, TMEM88, SNX9, PKIA, TUBA3C, LAMC2, KRT18P55, GZMK, TIMP3, UNC5B, RGMB, AQP3, HCG25, CNNM4, CCL7, CSF1R, PELI1, DACT1, SEMA3A, SOX8, TNFRSF12A, CYP3A7, VCAM1,
KLF10, SNAI1, RCAN1, MARCKSL1, GATA6, NFATC1, IL6, ESCO2, MSC, MEST, LOC101929122, H3C11, RELT, IL13RA2, RTKN2, TMEM65, SPDL1, FAM25A, SHB, THBD, VEGFA, FGF2, SERTAD1, IL11, EFR3B,
CXCL6, EPHB2, ZNF672, FAM111A, CGGBP1, KCNN4, KCTD12, WNT2, ENTPD7, MMP10, TEDAR, KCNJ15, KIAA1755, MICAL2, GPR68, SERTAD4BP, TGFBR1, PRSS2, MMP1, HTR2A, LIPG, TUBB3, OLFM2, PRSS3, RGS4,
PTGS2, CALB2, GDF10, LINC00161, LMO4, DUSP7, IL33, CLCF1, MYCT1, IL12A, MAP3K4, PLK3, AKR1B10, SERPINE2

Study: GSE34313
